Set: CPC014 VCAP 24H-t018500-10.0
Species: Homo sapiens
Database: Enrichr library LINCS L1000 Chem Pert
Set type: genes differentially expressed after treatment with a drug or compound
Resource: https://clue.io/

Up-regulated or higher (22):
- FMR1 (fragile X messenger ribonucleoprotein 1)
- AP3S2 (adaptor related protein complex 3 subunit sigma 2)
- CAPRIN1 (cell cycle associated protein 1)
- OLFML2B (olfactomedin like 2B)
- APEH (acylaminoacyl-peptide hydrolase)
- COCH (cochlin)
- ADCY1 (adenylate cyclase 1)
- KCTD14 (potassium channel tetramerization domain containing 14)
- SRCAP (Snf2 related CREBBP activator protein)
- SHTN1 (shootin 1)
- CASKIN2 (CASK interacting protein 2)
- PIN1P1 (peptidylprolyl cis/trans isomerase, NIMA-interacting 1 pseudogene 1)
- POU3F2 (POU class 3 homeobox 2)
- PLS1 (plastin 1)
- AAGAB (alpha and gamma adaptin binding protein)
- ATP11B (ATPase phospholipid transporting 11B (putative))
- DR1 (down-regulator of transcription 1)
- BABAM2 (BRISC and BRCA1 A complex member 2)
- CLPP (caseinolytic mitochondrial matrix peptidase proteolytic subunit)
- CEP104 (centrosomal protein 104)
- OTOF (otoferlin)
- RB1 (RB transcriptional corepressor 1)

Down-regulated or lower (58):
- ACAT2 (acetyl-CoA acetyltransferase 2)
- ADCY9 (adenylate cyclase 9)
- ADRB2 (adrenoceptor beta 2)
- ALX3 (ALX homeobox 3)
- API5 (apoptosis inhibitor 5)
- ARHGAP35 (Rho GTPase activating protein 35)
- ARHGEF18 (Rho/Rac guanine nucleotide exchange factor 18)
- BACE2 (beta-secretase 2)
- BCAT2 (branched chain amino acid transaminase 2)
- BTD (biotinidase)
- BTF3 (basic transcription factor 3)
- CASP2 (caspase 2)
- CCHCR1 (coiled-coil alpha-helical rod protein 1)
- CD24 (CD24 molecule)
- CDH4 (cadherin 4)
- CLIC4 (CLIC family member 4)
- CMPK1 (cytidine/uridine monophosphate kinase 1)
- COLGALT2 (collagen beta(1-O)galactosyltransferase 2)
- CPNE3 (copine 3)
- CREB3L1 (cAMP responsive element binding protein 3 like 1)
- DCPS (decapping enzyme, scavenger)
- DDX27 (DEAD-box helicase 27)
- DICER1 (dicer 1, ribonuclease III)
- DLEC1 (DLEC1 cilia and flagella associated protein)
- DNAJC4 (DnaJ heat shock protein family (Hsp40) member C4)
- DOCK6 (dedicator of cytokinesis 6)
- DUSP3 (dual specificity phosphatase 3)
- EN1 (engrailed homeobox 1)
- FBXO21 (F-box protein 21)
- FFAR2 (free fatty acid receptor 2)
- GDNF (glial cell derived neurotrophic factor)
- GFI1B (growth factor independent 1B transcriptional repressor)
- HSPH1 (heat shock protein family H (Hsp110) member 1)
- IL1R1 (interleukin 1 receptor type 1)
- KCNJ16 (potassium inwardly rectifying channel subfamily J member 16)
- LSR (lipolysis stimulated lipoprotein receptor)
- METRN (meteorin, glial cell differentiation regulator)
- MNAT1 (MNAT1 component of CDK activating kinase)
- MRPS16 (mitochondrial ribosomal protein S16)
- NOTCH1 (notch receptor 1)
- NR4A3 (nuclear receptor subfamily 4 group A member 3)
- OPLAH (5-oxoprolinase, ATP-hydrolysing)
- OR10J1 (olfactory receptor family 10 subfamily J member 1)
- P4HA2 (prolyl 4-hydroxylase subunit alpha 2)
- PIN1 (peptidylprolyl cis/trans isomerase, NIMA-interacting 1)
- PLXND1 (plexin D1)
- PRB1 (proline rich protein BstNI subfamily 1)
- PSME2 (proteasome activator subunit 2)
- RAI14 (retinoic acid induced 14)
- RBM15B (RNA binding motif protein 15B)
- RREB1 (ras responsive element binding protein 1)
- SEC22B (SEC22 homolog B, vesicle trafficking protein)
- TMCO1 (transmembrane and coiled-coil domains 1)
- TPD52L2 (TPD52 like 2)
- TUBB4B (tubulin beta 4B class IVb)
- ZNF586 (zinc finger protein 586)
- ZNF787 (zinc finger protein 787)
- ZNHIT3 (zinc finger HIT-type containing 3)
